Gene list: Clocortolone-Pivalate
Species: Homo sapiens
Database: Enrichr library LINCS L1000 Chem Pert Consensus Sigs
Set type: genes differentially expressed after treatment with a drug or compound
Resource: https://maayanlab.cloud/sigcom-lincs/#/Download

Up-regulated or higher (248):
COL4A3, CRIP1, ACSL1, DPP4, PDZD2, PIR, RGS2, SULT1C2, DNAJB1, AOX1, ZFP36, VAMP8, SRD5A1, CYP4B1, MUC16, DUSP1, MT1E, ME1, TMEM164, AMD1, IGFBP1, TFCP2L1, ZFAND5, PENK, TMEM131L,
TSC22D3, CSF3R, SERPINA3, IL6ST, KLF9, HSPB1, PLIN2, MGAM, PELI1, TMEM35A, C5AR1, KRT14, CSTB, DTX4, CEBPD, CXCL13, IL1R1, FAIM, JPT1, RASSF4, FGG, SCG2, INSR, DIO1, IFITM1,
SLC1A1, DMD, FOXC1, NFKBIA, ORM1, PDK4, BPIFA1, IMPA2, PRSS12, SYBU, KLF2, CPM, CD163, ERLIN1, STMN2, F3, SLC39A4, AHNAK2, STEAP3, SLC25A46, GLUL, NOL3, LYRM1, IFI44, LPL,
KLF6, SLC2A5, GSDME, ISL1, CSTA, MX1, PRKAG2, C7, SCML1, S100P, MME, COQ2, ARHGAP6, PDSS1, SHOC2, CFD, CES2, RBM47, IFITM2, ITGBL1, HMGB3, LY6E, CRYBG1, VPS28, MT1H,
ANP32E, PPL, HK1, SAP30, TNFAIP3, CYP51A1, KLK11, PTX3, PER1, TMEM176B, MELK, AGTPBP1, TOMM20, SORBS3, COLEC11, MTUS1, TIMP4, SIDT2, CDKN1B, SLC31A2, PUDP, DPYD, IRS2, MT1G, MBD2,
SRGN, PTPN12, MSMO1, NSDHL, TYRP1, LAMB1, TJP2, PLLP, MPC1, ZBTB16, LSM5, ADCY9, GNPTAB, PEMT, GADD45B, RGS1, GREB1, PXN, JADE2, SLPI, CRELD2, IDI1, ISG15, HEBP2, CHL1,
EFEMP1, TMT1A, MT1M, ITGB2, NCOA4, CITED2, MSMB, DKK1, GPX3, FPR1, CHPT1, SGK1, HMGB2, SUCLG2, PLAC8, PRKCD, SLC11A1, POLE2, NR2F6, MAGEA6, POU2AF1, DCX, CCNA2, TKT, MCL1,
KBTBD11, GLRX, MT1HL1, SIK1, SGPP1, RXRA, MUC4, SFTPA2, PLBD1, DNAJC15, CHST15, ASS1, LPCAT1, FLRT3, MAB21L1, MSLN, KIF1A, FGR, FKBP5, MPZL2, TFPI, MT1F, SFTPB, ELOVL2, CDA,
ALOX15B, RPS6KA2, IFI44L, PPARGC1A, STAT1, FLVCR2, BST2, SLC2A3, ADGRF5, S100A9, DEPP1, MT2A, PROS1, MBNL1, S100A8, CALCA, PDLIM1, MAOB, SNX24, F13A1, NKX2-1, IFITM3, SLC7A7, DDIT4, CPS1,
CTDSPL, PCDH9, MT1X, PDE1A, SH3TC1, ADGRG6, MAOA, PRPH, IFIT1, TACC2, LTBP1, ANPEP, KCTD12, VSIG4, SERPINE1, MAGEA3, CCDC6, TIMM9, HACD2, TMEM100, TSPAN8, PBLD, RNASE2

Down-regulated or lower (247):
TCF4, MACF1, C1QTNF3, RELB, FKBP4, SLC6A8, DAB2, TPSAB1, GPX2, KRT81, CAMK2N1, PLEKHA5, TRAF5, SNAP25, PRKACB, CHAC1, CXADR, ADGRG1, COL5A2, ENPP1, ITPRID2, MTCL1, GRIA2, LRP10, SCGB2A1,
LOXL2, RUNX3, SERPINE2, TGIF1, GNG11, MAGED2, TFF1, DRAP1, XCL1, CXCL8, TPM4, PTGS2, CSGALNACT1, TMEM158, STC1, IGFBP3, PFDN4, EPHA4, ATP9A, WNT5A, COPS7A, ENO2, PLA2G4C, ARAP2, PCSK1,
ATF3, CCL2, DUSP4, AXL, IL6, SFRP4, NR0B1, FST, AKR1C3, PTN, LRIG1, SLC2A1, SMAD3, MYRF, ZNF652, GRB7, CD96, SLC2A10, CST1, DNAJA3, YTHDF1, SACS, SCUBE2, MMP10, PLS3,
CXCL12, GREM1, MICAL2, TGFBI, NTS, VSNL1, TNC, AGTR1, GATM, ITGA6, JCHAIN, CPA3, CASP2, ZNF395, ZMAT3, ACKR3, PIP, PLXNC1, PEA15, TOX3, CLU, WT1, LPXN, SERPINI1, PLSCR3,
MAST4, JUN, AZGP1, GPNMB, FSTL1, GZMA, MAP7, EMX2, SYT1, COL4A2, ARL4C, SQSTM1, FABP4, FOSL1, GPRC5B, COL6A2, GAS1, ANKRD10, LRRC15, LTB, VCAM1, CLDN10, CA2, RAP1GAP, VPS13C,
STK32B, TUFT1, MDK, COMP, APOBEC3G, CADM1, CD44, TCEAL9, GEM, ANGPTL2, CX3CR1, CST7, COL4A1, MAFF, FGF13, TNFAIP6, LIMA1, TRIP6, PHLDA1, PBX1, DNAJB2, XYLT1, GDF15, GALNT7, ID4,
CXCL3, SH3BP4, PYCARD, TPSB2, IDO1, FCER1A, DCLK1, TPBG, GFPT1, CPB1, PMAIP1, SOX9, GZMK, FEZ1, FMOD, HK2, CLEC2B, TSPAN7, HBP1, TCN1, CXCL1, KDM3A, NTRK2, CHST1, SCGB2A2,
NAV3, ESR1, EEF1A2, CCN1, CNN3, NOVA1, SCGB1D2, RND3, HLA-B, FDXR, THY1, LEF1, GJA1, SLC7A11, GALNT12, LDB2, MFAP2, DOCK10, LIF, TNFRSF21, PLTP, PDZRN3, ELF3, FBXL7, SEMA6A,
BTG3, RFC5, NCALD, LBH, COLEC12, SLC12A2, VEGFA, MID1, PRF1, SEMA3A, HMGCS2, CASP7, AMIGO2, PMP22, QPCT, PDGFRL, SYNJ2, COL15A1, TSPAN5, PLK2, ADAMTS5, GNG12, PDGFD, EPHB2, TFF3,
TRIB2, AHI1, AKR1C1, ARNT2, RGS3, GZMB, TNFRSF12A, DDX10, RAI14, EGLN3, ZMIZ1, THBS2, DST, IER3, SPARCL1, CYFIP2, IGFBP5, CEMIP, COL14A1, INHBA, IL11, PLAU
